A549 AG-14361 1ΜM 24H
Homo sapiens, Enrichr library Sciplex Drug Perturbation Signatures 2025

Set type: genes differentially expressed after treatment with a drug or compound
Resource: https://jaspar.elixir.no/

Up-regulated or higher (499):
MRPL20, RANBP2, DPH6, PI4KA, RUVBL2, TSPAN14, PUS1, HSP90AB1, CCDC47, SHLD1, CLPTM1, BTAF1, HNRNPAB, UBE2D3, PRPF31, MGST3, SNX25, TGFB2, CCNI, PTRH2, TPI1, NIPA1, DOCK1, SZRD1, NAMPT,
IGFBP3, HIF1A, CCT4, EIF3B, SUMO1, PDK4, KTN1, TBC1D8, EIF5AL1, UBE2G1, KRT18, GAPVD1, PLOD2, TMEM9, FAABTP, BCAT2, GAPDH, LAMA5, SMAD3, DNPEP, HSPD1, MAP3K13, TRIP12, DHX36, AKT1S1,
NEDD4L, SLC44A1, SEC16A, SFXN1, DTL, EGLN1, PDZD8, TNFAIP8, SMAD6, DDX17, VPS72, SLC25A15, ERLIN2, CALR, CENPB, MKI67, PRKAA1, DSPP, MARCKS, GSN, PRKCI, BTBD1, MSH3, WDR12, GCLM,
TXN2, MYO9B, NPAS2, HSPA4, KLHDC10, KIF2A, PFN1, LDHA, CEMIP2, TENT4B, ELP4, MAP3K8, RPL37A, GPX2, SNRPB, COLGALT1, EXT1, MDN1, MYH9, WDR33, CDYL, SERPINE1, B4GALT1, PBX3, WDSUB1,
WDR1, ATXN7L1, GNPDA1, ATP6V0A1, UVRAG, SYT1, MAP4K4, ANKRD30A, TEAD1, FTL, PKN1, PDE4B, BZW2, NCAPG2, TYW1B, COMMD1, CUL2, POLR3A, PROCR, MYO5C, SLC38A10, ERN1, NEK7, INTS7, CNOT2,
PIGN, CUX1, MGLL, VGLL4, NCKAP1, KRT7, PCM1, SPACA6, MAP2K1, RAB40C, PANK2, G3BP2, SRP14, DIDO1, RPL23A, WASHC4, MYRF, ILF3, MRTFA, NUP107, BRIP1, EGFR, NUP153, SQLE, NUAK2,
CAMK2G, SCAF11, ALCAM, SLC38A1, ABHD12, IKBIP, SEC63, PIK3CB, PDSS2, ALDH3A1, RANBP10, CTNNA1, RPS8, TMEM120B, RPL30, CYP24A1, TNFRSF10B, KDM2A, BAZ2A, SIK3, TAF15, UBE2H, CORO2A, DENND1A, ZBTB38,
NQO1, SLC7A5, TOR1AIP2, PDHX, PLP2, IGFBP4, DHCR7, HDGFL3, ANKRD17, SLC1A5, HSPA8, DIAPH1, GPR39, PITX1, RPL31, TFRC, AKR1C3, LRPPRC, CPLX2, AKR1C1, VASP, MMS22L, RPL18, TIAL1, TKT,
RPS9, H3-3B, MARK2, PPM1B, ITGB1, PRTFDC1, TTLL10, LASP1, VIM, ST8SIA4, SFXN5, ASPM, RNF168, ABCC2, URB2, LRIG1, MRNIP, FAF1, KIAA1328, COX8A, PTPN12, AFTPH, PPP2R2D, MLPH, ZNF618,
CMSS1, CCAR2, NAA25, HNRNPF, NUDT5, MLEC, CD63, ZFR, NR3C1, AKR1B10, QKI, FEZ2, DIS3L2, LPP, ZNF212, MAP4K3, FLNB, PPP2R1A, HSP90B1, ADPGK, KDM4C, AFG2A, MRPS7, PRRC2C, PACSIN2,
TANGO6, PGAP2, SLC16A5, NCOA3, AXL, MAPKAP1, PGRMC2, KIF14, RPLP2, GDI2, FOXN2, LONP1, ZSCAN5A, KNOP1, FBXO17, FBXO42, KIAA1671, EBNA1BP2, PRPF6, IL1R1, FGD6, MAP7, TIMM9, ARL13B, ZDHHC20,
TM4SF18, PTPN13, GPRC5A, UGDH, CDK5RAP2, RBM14-RBM4, HNRNPH1, DUSP4, USP32, NAA15, RPL10A, IRS2, TMBIM6, BCLAF1, PRKDC, OSBPL10, SNRPA, KDELR1, SEC11A, KMT2E, TNFSF15, RPLP1, MYO1E, ANXA1, FRMD5,
PTPRM, GIGYF2, CCDC6, SEC62, YWHAE, ECT2, RPS2, NAPEPLD, CACNA2D1, POLK, EPHX1, TBC1D5, EEF2, PITPNM2, RRP1B, STK10, MPG, DLG1, CTSB, AOPEP, KLF7, SLC7A6, UBN1, KAT6A, ATP6AP1,
NACC1, CRADD, TMPO, CYB561A3, MYO10, SH3PXD2B, SMPD4, PLS3, BRI3BP, RPL39, CD44, PUM3, CD81, SRSF7, USP48, DHRS3, OTUD4, CALM2, TPM4, RNF10, RAB10, NCAPD2, SCAPER, GSPT1, DSC3,
PRAG1, PPP1CC, HSPA9, LRBA, RPL37, CKAP5, ELOVL6, CCM2, AP2S1, SLC2A1, CENPF, ATRX, HACD3, SELENOF, ATP2B1, DMXL2, RABGAP1L, KIFBP, H2AZ2, LRIF1, SMARCA5, RARRES1, TM4SF1, NDUFS1, SUPT16H,
LIMS1, RPH3AL, CLASP2, CAVIN1, TRIR, ENO1, CTSD, UBAP2, RBM41, EIF4G3, MACROD1, SVEP1, MYOF, RNASEK, CELSR1, P4HA3, SECISBP2, CCNB1IP1, CATSPERB, DEK, EPDR1, RELCH, VCAN, FAT1, INHBB,
ABTB3, KIDINS220, ACO1, RPS12, ARB2A, PKM, LYPLA1, GSTP1, TM4SF20, NUP214, ARHGEF3, TASOR2, BASP1, MAST2, HERC4, PSMA4, RHOBTB1, BSG, CLIP2, KIF5B, SCD, BCL2L1, CD151, AGK, ASXL1,
SRGAP2, HMGB1, FOCAD, PDS5A, ANKFY1, BAX, LPAR1, DPP9, FBXO11, CORO1C, MTCL2, ZNF106, TOB1, SLC2A6, LRP10, QNG1, GPR107, PTBP3, LMAN2, BICD1, IGF2BP1, HDHD3, NEDD8, SARS2, SPINT2,
NF1, ZNF367, TOP3A, CEACAM6, IPO7, HNF1A, NCOA7, UPF3A, ARMH3, HSP90AA1, UBE2N, YIF1B, RPL7, FGFR1, OSMR, DAG1, POLN, MAP3K7, RAI14, RC3H2, POTEF, PRR11, MOSMO, HLA-E, ARHGAP18,
NT5C2, ALDH1A1, ENAH, ADCY8, PSMA7, CPNE4, PCYOX1, RBFOX3, RRBP1, KPNA3, GRIN2B, CCAR1, ASAP1, MTDH, GLYR1, NMT1, NRCAM, MAP3K11, ZNF654, GLIS3, AKR1C2, VIRMA, PPP2R5A, ETV6

Down-regulated or lower (499):
TMTC3, SHTN1, MPHOSPH10, ZCCHC7, SMC5, RC3H1, ABCC1, ZNF644, SOS1, CAMSAP2, SLC41A2, SGCD, CAPNS1, CDC27, H1-10, MECP2, HGD, VWA8, STX8, ZZZ3, TNFRSF1A, PLD5, MAN2A1, MKLN1, ST6GAL2,
STXBP4, AKAP10, ITFG2, LRRK2, VPS13A, EXOC6B, EP300, CNTNAP3B, LUC7L3, PKN2, LGALS3BP, GNAQ, ATRN, DGKH, NUBPL, TAOK3, FOXP1, PDGFD, TRAPPC9, GPCPD1, NBDY, VEZT, MPHOSPH9, ATP9B, ATXN3,
CALU, MAP1B, SLC25A2, ERC2, TEX2, SNAP25, CDK19, GCNT3, BCL9L, PRELID2, TMEM135, TRIM37, PCGF6, FBXL20, RPS11, TANC2, MYADM, CYRIB, DSCAML1, ETNK1, ABCC3, FAM168B, MEF2A, TUBA1C, DENND5B,
MTCL1, TACC2, TMEM117, SPTLC2, CP, PDE7B, HNRNPC, SESTD1, EIF2S3, SVIL, AKIRIN1, RHPN2, TMCC1, PPP2CB, NRG1, MTUS1, RBM33, MUC5B, LMNA, FGB, GPBP1, NFIA, RICTOR, CDKAL1, TAF7,
PARN, YWHAZ, UTY, ESYT2, USP34, SMAD5, CRK, ITFG1, TPCN1, ROCK2, VSIG10, NFE2L2, AKAP12, PRXL2A, PHF20, DOCK9, ENOSF1, TBCA, LLGL2, MED13, COX7C, TMED8, SCARB1, ANKRD11, CSGALNACT1,
ZFC3H1, HOMER2, WWOX, TRPC1, PIBF1, B4GALT5, SSH2, AK1, SYAP1, SPATS2, STK24, CRTC3, SMOX, CDC42SE2, NBR1, PIK3C2A, ARIH1, PHACTR2, NOVA1, PCLO, PTPRJ, PDLIM5, IGF2BP2, TBC1D22A, GSE1,
RNF38, RNF130, LTBP1, FHIT, YY1, KLF3, TRAF3, PRICKLE2, PLIN4, ARL15, CD46, CLIP1, ANTXR1, PDE7A, GAREM1, PYGB, BIRC6, FAM222B, SFSWAP, POLA1, NCOR1, EXOC2, EYA3, RERE, HOOK3,
ARID4B, PTEN, PPM1H, SYNE2, PACS1, STARD7, SETBP1, ALS2, TPR, TRA2A, R3HDM2, ERC1, WDR62, EZR, EIF3K, RNF13, FTH1, MIB1, KDM6A, PHYKPL, SCMH1, CAMK1D, TAX1BP1, TM9SF3, MMAB,
SPECC1, NUP98, ARFGEF1, ATE1, XPO5, MON2, DHX32, FMN1, VPS54, ANKIB1, PROS1, CSNK1D, CALM1, MNT, BBX, TANK, CEP112, KSR1, UBTF, DNMT3A, POGZ, RANBP17, GPATCH8, STOX2, LRCH3,
CHKA, ASH1L, ACTN1, AKT3, URI1, DYRK1A, ACTG1, PBRM1, RPL13A, DNM1, SDHC, PVR, RAB1A, DESI2, ERRFI1, KDM5A, SPATS2L, PPP4R3A, PDE10A, G3BP1, ZSWIM5, MCU, TC2N, SLC25A12, KRT81,
STIM1, BRD4, TAOK1, PPP6R3, KAT6B, TCF12, RPL8, ARHGAP32, EYA4, SPIRE1, ASAP2, OSBPL9, CEP192, FCGBP, TRPC4AP, KIF21A, ETF1, ITPR2, RNF19A, GKAP1, UBA2, SLC25A5, BCAS3, PTK2, EIF4B,
ARHGAP11B, HIP1, WIPF1, SETD5, PTMS, AREG, EPC2, GRID1, P4HB, ADAM17, EHBP1, PPP1R13B, CAMKMT, TOM1L2, PTPRA, GATAD2A, SMYD3, ZC3HAV1, CCDC57, HEATR5B, HECTD4, GNB5, NRIP1, COL4A5, EML4,
GNAS, RPL7L1, ACBD6, MTHFD1L, ZFP36L2, PSEN1, KIF13B, LGR4, LGALS12, SH3RF1, NFATC3, CSTPP1, MCTP1, NFIB, SETD2, CHD6, HADHB, RBM47, CACNA1D, SLC9A7, SNRNP200, THSD4, IGF2BP3, BICC1, ABHD3,
SPTAN1, ITCH, XPNPEP3, IMMP2L, GLG1, PCDH9, TXLNG, ARHGEF28, ALDH3A2, CPPED1, LMNB2, ADD3, CCDC91, RBPMS, ADCY9, GLB1, HP1BP3, CLASP1, ZNF652, WTAP, HSPA12A, CHCHD3, ECPAS, ACACA, ARHGAP12,
NFAT5, HDLBP, NBEA, PLCB4, TJP1, ARHGAP26, SND1, NUCB2, ABI2, ERBIN, NFX1, GPC6, NCOR2, PRKD2, REPS1, RTF1, HNRNPR, RNASE12, CNTN1, RTTN, PCED1B, MFHAS1, CDC73, RPL28, RAD51B,
USP53, MUC5AC, RCOR1, YME1L1, CYP20A1, PRKCSH, UBC, VPS4B, LARGE1, NTN4, PDE8A, RAPH1, TENT2, MAGED1, WRN, FYCO1, MDM2, STRN3, ATP6V0E1, PUDP, PCCA, RBM6, CARNMT1, SH3PXD2A, UBE2O,
PRC1, TP63, TNRC6B, MIA2, ELMO1, UBE2E2, CDC42BPA, PLPP1, SLC7A1, EIF3H, TM7SF3, USP9X, PICALM, THSD7A, CEP85L, FAM107B, KYNU, GTF3C2, TOP6BL, GALNT15, SMG6, RBM39, DENND11, ZFAND3, DFFA,
HNRNPD, GFPT1, FAF2, ZMYM2, SQSTM1, SEPTIN7, SEPTIN6, SSH1, EIF3E, BAZ1B, CA12, TMOD3, MICU2, TET2, PHGDH, FNDC3A, CSNK2A2, BMPR1B, PPP1R12B, TXNRD1, TLK1, NR1D2, CEP89, ANKRD44, NECTIN2,
SUMF2, AFF1, POU2F1, NR2C1, GPRIN3, PUM2, TGFBR3, ANK3, PILRB, NBEAL1, TAF1, PRR14L, MEGF9, NUDCD3, JMJD1C, PTPRK, CYB5B, PCDHB16, VMP1, SLC12A2, VAPA, VPS13C, DHX29, HERC1, APPBP2,
AUTS2, MSI2, UBE2K, UBE2E1, FMNL2, DSCAM, METTL16, TTC28, SAMD4A, SRSF4, IL15, VCL, GGNBP2, NINL, LUC7L, ZBTB20, CHFR, TMSB10, MUSK, BLVRB, SNX29, C5, STEAP2, RPS6KA3
